# Genes Up-Regulated In Expression In HD60i.4 NSCs From HD Patient Vs NSCs From Healthy Controls GSE37517

Organism: Homo sapiens
Source: Enrichr library HDSigDB Human 2021
Set type: gene signatures collected for Huntington's disease research
Resource: https://www.hdinhd.org/

Genes (1782):
A2M, ABCA1, ABCA6, ABCA8, ABCA9, ABCB9, ABCC9, ABCD1, ABCG1, ABI3BP, ABLIM3, ACADL, ACAN, ACAP3, ACCS, ACHE, ACOT1, ACOT11, ACOT12, ACOT2, ACOX2, ACOX3, ACP3, ACSL1, ACTA1,
ACTC1, ACTN2, ACVR2A, ACVRL1, ADAM12, ADAM19, ADAM28, ADAMTS10, ADAMTS12, ADAMTS14, ADAMTS15, ADAMTS17, ADAMTS4, ADAMTS5, ADAMTS8, ADAMTS9, ADAMTSL1, ADAMTSL2, ADAMTSL3, ADARB1, ADGRA1, ADGRG2, ADGRL3, ADORA1, ADPRHL1,
ADRA1B, AEBP1, AFAP1, AFAP1L1, AFAP1L2, AGAP2, AGL, AGMO, AGRN, AGTR1, AGTR2, AHDC1, AHNAK, AHNAK2, AHR, AJAP1, AK1, AK5, AKAP13, AKAP4, AKAP7, AKNAD1, AKT1, AKT2, ALDH1A1,
ALDH1A2, ALDH1A3, ALK, ALKAL2, ALOX5AP, ALPK2, ALPK3, AMIGO1, AMPD1, AMPD3, ANGPT1, ANGPT2, ANGPTL1, ANGPTL2, ANGPTL4, ANKAR, ANKFN1, ANKH, ANKRD1, ANKRD13A, ANKRD44, ANKRD50, ANKS1A, ANO1, ANO4,
ANPEP, ANTXR1, ANTXR2, ANXA1, ANXA11, ANXA2, ANXA2P2, ANXA6, AOPEP, AP5S1, APOBEC2, APOD, AQP1, ARAP2, ARFGEF3, ARHGAP1, ARHGAP10, ARHGAP15, ARHGAP18, ARHGAP23, ARHGAP24, ARHGAP26, ARHGAP31, ARHGAP4, ARHGAP6,
ARHGAP9, ARHGEF2, ARHGEF3, ARHGEF37, ARHGEF40, ARHGEF5, ARHGEF6, ARMCX2, ARMCX5, ARMCX5-GPRASP2, ARMCX6, ARPP21, ARRB1, ARSI, ARSJ, ASB12, ASB2, ASB4, ASB5, ASB8, ASIC4, ASPHD1, ASPN, ATF7, ATL3,
ATOH8, ATP1B1, ATP2A1, ATP2B1, ATP2B4, ATP6V0A4, ATP6V0D2, ATP6V1B1, ATP8B1, ATXN1, AVIL, AVPR1A, AZIN2, B2M, B3GALT2, B3GNT9, B4GALNT3, B4GALT1, BACE1, BACH1, BANK1, BCHE, BCL2L1, BCL9L, BDKRB1,
BDNF, BEAN1, BEGAIN, BEST3, BHLHE40, BICC1, BICRAL, BIN1, BLCAP, BMF, BMP1, BMP4, BMP5, BMPER, BMPR2, BNC1, BOC, BOK, BOLL, BPIFB4, BRINP2, BRINP3, BTRC, C1QTNF2, C1QTNF3,
C1R, C1RL, C1S, C4A, C4B, C4B_2, CABLES1, CACNA1C, CACNA1S, CACNA2D1, CACNA2D3, CACNA2D4, CACNB1, CACNG1, CADM2, CALCOCO1, CALCRL, CALHM2, CAP2, CAPN1, CARD19, CASP4, CASP5, CASP8, CASP9,
CASQ2, CASS4, CASZ1, CATSPERH, CAV3, CAVIN1, CAVIN3, CBFA2T3, CBFB, CBLN2, CBX6, CCDC102A, CCDC141, CCDC162P, CCDC3, CCDC32, CCDC8, CCDC89, CCIN, CCKAR, CCL2, CCN4, CCND3, CCNG2, CD101,
CD109, CD151, CD1D, CD207, CD248, CD276, CD34, CD36, CD3E, CD44, CD59, CD63, CD81, CDC25B, CDC42EP1, CDC42EP2, CDC42EP3, CDCP1, CDH11, CDH12, CDH13, CDH15, CDH18, CDH19, CDH23,
CDK14, CDK6, CDKN1C, CDKN2A, CDKN2B, CEACAM1, CEACAM21, CEACAM5, CEACAM6, CEACAM7, CELA2A, CELA2B, CELF2, CEP112, CEP295NL, CEP41, CERKL, CERS3, CES4A, CFH, CFHR1, CFHR2, CFL2, CGAS, CH25H,
CHD3, CHI3L1, CHMP3, CHN2, CHODL, CHPF, CHPF2, CHRDL2, CHRM3, CHRNA1, CHRNB1, CHRND, CHRNG, CHST1, CHST15, CHSY1, CILP, CIMAP3, CITED1, CKLF, CKM, CKMT2, CLCF1, CLCN4, CLCN5,
CLCNKA, CLCNKB, CLEC11A, CLEC14A, CLEC4F, CLK4, CLSTN2, CLTB, CMAHP, CMKLR1, CMTM1, CMYA5, CNGB3, CNTN3, CNTN6, COBL, COL12A1, COL15A1, COL16A1, COL19A1, COL1A1, COL24A1, COL3A1, COL4A1, COL4A2,
COL5A1, COL5A2, COL6A1, COL6A2, COL6A3, COL6A6, COL8A1, COL9A2, COMMD9, COPZ2, COQ9, CORO1A, CORO6, CORO7, COX17, COX6A2, COXFA4L2, CPA1, CPA6, CPXM2, CRACD, CRACDL, CREB3L1, CREB5, CRIM1,
CRIP2, CRISPLD2, CRTAM, CRYAB, CRYBG3, CRYZL2P, CSDC2, CSGALNACT2, CSMD3, CSPG4, CSRNP1, CSRNP2, CSRP1, CTDSP1, CTSA, CTSO, CUZD1, CX3CR1, CXCL13, CXCL14, CXCL16, CXCR5, CXXC5, CYB561D1, CYB5R1,
CYBRD1, CYLD, CYP19A1, CYP1B1, CYP46A1, CYSLTR1, DAAM2, DAG1, DBH, DBN1, DCAF6, DCHS2, DCSTAMP, DCX, DDAH1, DENND2C, DEPDC7, DEPTOR, DES, DGCR6, DGCR6L, DGKB, DHRS7C, DIPK2A, DISP1,
DKK2, DKK3, DLC1, DLG2, DLK1, DLX3, DMD, DMPK, DNAJA4, DNAJC3, DNM3, DOCK8, DOCK9, DOK1, DOK3, DOK5, DOK6, DOK7, DPP6, DPT, DPYD, DRC11L, DRC3, DSEL, DSG4,
DTD2, DTX3L, DUSP10, DUSP13B, DUSP2, DYSF, EBF2, ECHDC2, ECM2, ECRG4, EDA, EDN3, EFEMP2, EFHD2, EGFLAM, EGFR, EGLN3, EGR1, EGR2, EGR3, EHD1, EHD2, EIF4E2, ELAPOR1, ELF1,
ELMO1, ELOVL1, EMCN, EMILIN1, EMILIN3, EMP2, EMP3, ENG, ENO3, ENOX1, ENPP6, ENTPD1, ENTPD4, EPN1, ERC1, ERRFI1, ESYT3, EVA1A, EVC, EVC2, EVI5L, EXOC7, EYA2, EYA4, F2RL2,
FABP3, FABP4, FAIM2, FAM110A, FAM110B, FAM114A1, FAM174A, FAM174B, FAM20A, FAM20C, FAM217B, FAM241A, FAM3C, FAM43A, FAM78A, FAP, FAR2, FARP2, FAS, FATE1, FBLN5, FBN1, FBP2, FBXL22, FBXL8,
FBXO25, FBXO32, FBXW10, FBXW10B, FBXW7, FCGRT, FGF1, FGF10, FGF11, FGF5, FGF7, FGFR4, FIBIN, FILIP1, FITM1, FKBP9, FLACC1, FLNC, FLRT2, FLT1, FMNL3, FMO3, FMOD, FN1, FNDC1,
FNDC3B, FNDC4, FNDC5, FOLR1, FOSL2, FOXD4, FOXD4L1, FOXD4L3, FOXD4L4, FOXD4L5, FOXD4L6, FOXO1, FRAT1, FRK, FRMD3, FRMPD1, FRMPD4, FRY, FSCB, FSHR, FSTL5, FZD4, FZD8, GAB3, GABPB2,
GABRR1, GABRR2, GADD45G, GAL3ST1, GALNS, GALNT10, GALNT2, GAREM1, GARNL3, GAS1, GASK1B, GBP1, GBP2, GBP3, GBX1, GGT5, GGTA1, GHR, GIPC3, GIT2, GJA5, GJB2, GJD2, GJD4, GLIPR2,
GLIS2, GLIS3, GLMP, GLRX2, GLT8D2, GMFG, GNA11, GNB3, GNG11, GNL3L, GP1BB, GPC1, GPD1L, GPER1, GPNMB, GPR139, GPR153, GPR155, GPR174, GPR37, GPR52, GPRASP2, GPRC5C, GPRIN3, GPX7,
GREM2, GRIK1, GRIK3, GRIK4, GRIN2C, GRIN3A, GRN, GSTM1, GSTM5, GSTT2, GSTT2B, GTF2H1, GUCY1A2, GUCY1B1, H1-6, H6PD, HAAO, HBA1, HBA2, HCAR1, HCFC2, HCN1, HDAC11, HDLBP, HECTD2,
HENMT1, HERPUD1, HES6, HEY1, HEY2, HEYL, HIF3A, HIP1, HIPK3, HIVEP2, HJV, HLX, HM13, HMGCLL1, HMOX2, HNMT, HOMER2, HOOK2, HRH1, HSD3B7, HSF4, HSPA12B, HSPB1, HSPB2, HSPB3,
HSPB6, HSPB7, HSPG2, HTR2B, HTRA1, HYMAI, IAH1, ICOSLG, ID1, IDNK, IDUA, IFFO1, IFI35, IFI44, IFIT2, IFIT3, IGDCC4, IGF2, IGF2-AS, IGF2R, IGFBP3, IGFBP5, IGFBP7, IGKV2-24, IGKV2-30,
IGKV2D-24, IGKV2D-30, IGSF9B, IL10RB, IL11RA, IL17B, IL17RA, IL1R1, IL1RAP, IL1RAPL1, IL21R, IL2RG, IL34, IL4R, IMPG2, INF2, INKA2, INPP5K, INPPL1, INS, INSYN2A, INTS3, IP6K3, IQCN, IQSEC1,
IRAK3, IRF6, IRS1, ISLR, ITGA1, ITGA10, ITGA11, ITGA3, ITGA4, ITGA5, ITGA7, ITGB1BP2, ITGB3, ITGB6, ITGBL1, ITIH5, ITM2A, ITM2B, ITM2C, ITPRIPL2, ITSN2, JAG2, JAK1, JAM3, JAZF1,
JCAD, JPH1, JPH2, KANK1, KANK2, KANSL1L, KAZALD1, KAZN, KCNA2, KCNB1, KCNC4, KCND3, KCNE5, KCNG2, KCNG4, KCNH1, KCNH2, KCNJ3, KCNMA1, KCNMB2, KCNMB3, KCNN3, KCNS3, KCTD12, KCTD18,
KCTD21, KDR, KERA, KIAA1217, KIAA1614, KIAA1671, KIF1A, KIF24, KIFC3, KIR2DL1, KIR2DL2, KIR2DL3, KIR2DL4, KIR2DL5A, KIR2DL5B, KIR2DP1, KIR2DS1, KIR2DS2, KIR2DS3, KIR2DS4, KIR2DS5, KIR3DL1, KIR3DL2, KIR3DL3, KIR3DP1,
KIR3DS1, KLF10, KLF4, KLF5, KLHDC1, KLHDC10, KLHL2, KLHL21, KLHL30, KLHL31, KLHL38, KLHL40, KLHL41, KLRC1, KLRC4, KLRC4-KLRK1, KLRK1, KREMEN1, KREMEN2, KRT39, KRT40, KRT83, KRTAP3-3, KSR1, KY,
L1CAM, LAD1, LAMA2, LAMA4, LAMB1, LAMB2, LAMC1, LASP1, LAYN, LBX1, LDB3, LDLRAD3, LDLRAD4, LFNG, LGALS1, LGALS2, LGI2, LGR6, LHFPL2, LHFPL6, LHX2, LIMD1, LIMK2, LIMS2, LMBRD2,
LMCD1, LMNA, LMOD3, LNPEP, LNX1, LOXL1, LOXL2, LOXL3, LOXL4, LPAR4, LRATD1, LRFN2, LRFN5, LRP1, LRP5, LRRC1, LRRC39, LRRD1, LRRFIP1, LRRK1, LRRN1, LRRN4CL, LRRTM3, LSP1, LTBP2,
LTBP3, LTBP4, LTBR, LTK, LURAP1L, LY96, LZTS1, MACF1, MACIR, MAF, MAFB, MAGED2, MAMDC2, MAMLD1, MAMSTR, MAN2B2, MAP1A, MAP1LC3A, MAP3K7CL, MAP4K4, MAP6D1, MAPK15, MAPK8IP1, MARCHF1, MARCHF3,
MARCHF4, MATN2, MB, MBD2, MBP, MC5R, MCAM, MCOLN1, MCOLN3, MCU, MDGA1, MDGA2, MEF2C, MEF2D, MEGF10, MEOX1, MEOX2, MEST, MET, METTL21EP, METTL25, MFAP3L, MFAP4, MFSD1, MGAT4C,
MGMT, MGP, MICAL1, MICAL2, MID2, MIDEAS, MINAR1, MIR128-2, MIR133B, MIR138-1, MIR181A1, MIR181B1, MIR206, MIR22, MIR22HG, MIR23B, MIR30C2, MIR4435-2HG, MIR503, MIR671, MIR675, MIR99A, MIRLET7C, MITF, MIXL1,
MKX, MLIP, MMP13, MMP14, MMP16, MMP2, MMP23B, MMP9, MNDA, MORC4, MPRIP, MPZL2, MPZL3, MR1, MRAP2, MRAS, MRGPRD, MROH6, MROH7, MROH9, MSC, MSTN, MTERF2, MTHFR, MTSS2,
MTURN, MTUS1, MUSK, MYBPC1, MYBPC2, MYBPH, MYD88, MYF5, MYH14, MYH3, MYH7B, MYH8, MYL1, MYL10, MYL12A, MYL12B, MYL4, MYL9, MYLK4, MYMK, MYO16, MYO18B, MYO1C, MYOC, MYOD1,
MYOG, MYOM1, MYOM3, MYORG, MYOT, MYOZ1, MYOZ2, MYPN, NAALADL2, NAB2, NAGK, NAV1, NAV3, NCAM2, NCDN, NCKAP5L, NCOA1, NCOR2, NCS1, NDRG2, NDST4, NEB, NECAB3, NEGR1, NEK11,
NEK6, NEK7, NELL1, NENF, NEXN, NFASC, NFATC1, NFIA, NFIB, NFIC, NFIX, NFKB1, NGFR, NIBAN1, NIBAN2, NIPAL2, NKAIN4, NKIRAS2, NLRC5, NMI, NMRK2, NMUR2, NNMT, NOTCH3, NOTUM,
NPAS3, NPFF, NPNT, NPR2, NPR3, NPTN, NPTXR, NR1D1, NR3C1, NR3C2, NR4A2, NRBP2, NRIP2, NRK, NT5C2, NT5E, NTN4, NTNG1, NTRK1, NUMBL, NUPR1, NWD2, NXPH2, NXPH3, NXPH4,
NYAP2, OAF, OAS2, OAS3, OGG1, OGN, OIT3, OLFM1, OLFML1, OLFML2A, OLFML2B, OLFML3, OMD, OPN5, OR13C3, OR2A1, OR2A4, OR2A42, OR2A7, OR51F2, OR51T1, OR7A10, OR7A17, OR7C1, OR7C2,
OR9A2, OSR2, P2RX5, P2RX6, P2RY1, P2RY10, P3H2, P4HA2, P4HB, PACS2, PACSIN1, PAG1, PALMD, PAMR1, PAPSS1, PARM1, PARP9, PARVA, PARVB, PARVG, PAX7, PBLD, PBXIP1, PCDH12, PCDH17,
PCDH7, PCDHB10, PCDHB11, PCDHB12, PCDHB13, PCDHB14, PCDHB16, PCDHB5, PCDHB7, PCDHB8, PCDHB9, PCOLCE, PDE3A, PDE4C, PDE4D, PDE4DIP, PDE6B, PDE7B, PDE8A, PDGFA, PDGFRL, PDK2, PDLIM3, PDLIM4, PDLIM5,
PDP1, PDZRN3, PDZRN4, PEAK1, PEAR1, PEBP4, PEG10, PEG3, PELO, PEX5L, PGD, PGM5, PHLDB1, PHYHD1, PI4KB, PIK3C2G, PITPNM3, PITRM1, PITX2, PITX3, PKDCC, PKHD1, PKIA, PKNOX2, PLA2G15,
PLA2G4C, PLA2R1, PLAC1, PLAC9, PLAGL1, PLCD4, PLCE1, PLCL1, PLCL2, PLD3, PLEC, PLEKHA4, PLEKHA6, PLEKHG2, PLEKHH2, PLK2, PLOD1, PLP2, PLPP3, PLPPR2, PLSCR3, PLSCR4, PLXDC1, PLXNA2, PLXNA4,
PLXNB2, PMEPA1, PMP22, PODN, PODNL1, POGLUT3, POLD4, POLE4, POPDC1, POPDC2, POPDC3, POSTN, POU4F1, PPARG, PPARGC1B, PPFIA4, PPIC, PPL, PPM1F, PPP1R13B, PPP1R14B, PPP1R18, PPP1R9A, PPP3CA, PPP3CB,
PPP3R2, PRADC1, PRDM2, PRDM6, PRDM8, PRDX6, PRG2, PRICKLE2, PRICKLE4, PRKACA, PRKAG3, PRKAR1B, PRKCH, PRKD1, PRLR, PRNP, PROK2, PROP1, PRPH, PRR16, PRRG3, PRSS35, PRSS53, PRUNE2, PSEN2,
PSG1, PSG3, PSG4, PSG6, PSG7, PSG8, PSG9, PTGDS, PTGER4, PTGFR, PTGIR, PTGS1, PTHLH, PTN, PTPN21, PTPN3, PURA, PURB, PXDN, PXK, PXN, PYGM, PYGO2, PYHIN1, PYROXD1,
PYY, PYY3, QTMAN, R3HDM2, RAB15, RAB17, RAB3IL1, RABGGTB, RALYL, RANBP3L, RAP1B, RAP1BL, RAP1GAP, RAPGEF1, RAPGEF5, RAPSN, RARA, RASD1, RASD2, RASGRP3, RASSF4, RASSF5, RBCK1, RBFOX1, RBFOX3,
RBM24, RBMS1, RBMS2, RBMS3, RDH10, RECK, REEP1, RELL1, RELN, REP15, REPS2, RERGL, RET, RETREG1, RFLNB, RFX8, RGCC, RGMB, RGR, RGS2, RGS21, RGS7, RHOBTB2, RHOC, RIMS1,
RIMS3, RIMS4, RIN2, RIOX2, RIPOR1, RMDN2, RNASEL, RNF103, RNF103-CHMP3, RNF144B, RNF212, RNF217, ROBO1, RORA, RPL27A, RTKN, RTL3, RTL8A, RTL8B, RTL8C, RTN2, RTN4RL2, RUNX1, RUSC2, RXRG,
RYR1, RYR2, S100A11, S100A4, S100A6, S100B, SAMD11, SAMD4A, SAMD5, SAMD9L, SASH1, SCARA5, SCARB2, SCGB2A1, SCGB2A2, SCN3B, SCN5A, SCN7A, SCN9A, SCT, SCX, SDC2, SDCCAG8, SEC16B, SEL1L3,
SELENOP, SELPLG, SEMA3A, SEMA3B, SEMA3C, SEMA3D, SEMA3G, SEMA6A, SEMA6B, SEMA6D, SEPTIN11, SEPTIN4, SEPTIN5, SERINC2, SERPINB6, SERPINF1, SERPINH1, SERPINI1, SERTAD3, SETD7, SFXN3, SGCA, SGCD, SGCE, SGCG,
SGIP1, SGK1, SGPP2, SH3GLB1, SH3KBP1, SH3PXD2A, SHB, SHC1, SHD, SHISA2, SHISA6, SHISA9, SIRT2, SIX2, SKP2, SLA, SLC12A5, SLC15A2, SLC15A3, SLC16A12, SLC17A7, SLC22A4, SLC24A3, SLC25A34, SLC25A45,
SLC27A3, SLC2A9, SLC31A2, SLC38A10, SLC38A6, SLC39A13, SLC40A1, SLC43A3, SLC44A3, SLC46A3, SLC66A2, SLC66A3, SLC6A19, SLC7A7, SLC9A1, SLC9A9, SLF2, SLIT3, SLITRK3, SLITRK4, SLN, SMAD1, SMAD9, SMARCA2, SMARCD3,
SMC2, SMC5, SMOC2, SMPD1, SMPDL3A, SMPX, SMTN, SMYD1, SNAI2, SNAP29, SNAPC2, SNCAIP, SNED1, SNTB1, SNTG1, SORBS1, SORCS2, SOX6, SOX8, SP100, SP110, SP140, SP140L, SPACA6, SPARC,
SPART, SPATA22, SPATA9, SPATS2L, SPDYE4, SPEG, SPIDR, SPON2, SPPL2B, SPR, SPRY3, SPTAN1, SPTB, SPTLC3, SRGAP1, SRL, SRPK3, SRPX, SRPX2, SSBP4, SSC5D, SSH2, SSH3, SSPN, SSTR2,
ST14, ST3GAL2, ST3GAL5, ST7, ST8SIA5, STAC3, STAMBPL1, STARD13, STAT2, STAT5A, STAT6, STC2, STEAP1, STEAP1B, STEAP3, STEAP4, STIM2, STING1, STK17B, STK32C, STUM, STX11, STX4, STYXL2, SULT1A1,
SULT1A2, SULT1A3, SULT1A4, SUN1, SUN2, SUSD5, SUSD6, SV2B, SVEP1, SVIL, SYN2, SYNC, SYNE3, SYNJ2, SYNPO2, SYNPO2L, SYPL2, SYT17, SYT4, SYT6, SYT7, SYTL2, SYTL3, SYTL5, TAFA3,
TAGLN2, TAPBPL, TAS1R1, TAS2R19, TAS2R20, TAS2R30, TAS2R31, TAS2R33, TAS2R36, TAS2R43, TAS2R45, TAS2R46, TAS2R50, TBC1D13, TBC1D2, TBC1D24, TBC1D2B, TBC1D8, TBKBP1, TBX15, TBX18, TBXA2R, TCAF2, TCAF2C, TCEA3,
TCF19, TCF21, TCF4, TCF7L2, TDO2, TDRD1, TEAD4, TEK, TENT5A, TET2, TEX2, TEX36, TFPI, TG, TGFB1I1, TGFB3, TGFBR2, THBD, THBS1, THBS4, THG1L, THRA, THRB, THSD1, THSD4,
THSD7A, THSD7B, THY1, TIMP1, TIMP2, TIPE3, TLE2, TLE5, TLL2, TLN1, TLN2, TLR6, TM4SF1, TM6SF1, TM6SF2, TMCC2, TMCC3, TMCO4, TMEFF2, TMEM108, TMEM117, TMEM119, TMEM120B, TMEM130, TMEM132C,
TMEM175, TMEM204, TMEM220, TMEM26, TMEM38A, TMEM51, TMEM88, TMOD1, TMPRSS15, TMT1B, TMTC1, TMTC2, TNC, TNFAIP2, TNFRSF1A, TNFSF12, TNFSF12-TNFSF13, TNFSF13, TNFSF4, TNK2, TNMD, TNNC1, TNNC2, TNNI1, TNNI2,
TNNT1, TNNT2, TNNT3, TNS1, TNS2, TNXA, TNXB, TOM1L2, TOMM6, TP53I11, TP63, TPBG, TPM2, TPPP3, TRAK2, TRAM2, TRDN, TRERF1, TRGC1, TRGC2, TRGV1, TRGV2, TRGV3, TRGV4, TRGV5,
TRGV8, TRIB1, TRIM45, TRIM47, TRIM54, TRIM55, TRIM62, TRIM63, TRIM72, TRIM8, TRPS1, TRPV2, TSHZ1, TSHZ2, TSHZ3, TSPAN12, TSPAN33, TSPAN7, TSPAN8, TSPAN9, TTC24, TTLL11, TTLL7, TTN, TTYH2,
TUBA4A, TULP4, TXLNB, UACA, UAP1L1, UBA7, UBALD1, UBXN6, UBXN8, UCKL1, UGT2B10, UGT2B11, UGT2B15, UGT2B17, UGT2B28, UGT2B4, UGT2B7, UNC45B, UNC5D, USE1, USP35, UTP14A, UTP14C, UTS2B, UTS2R,
VASH2, VASN, VAX2, VCL, VEGFB, VGLL2, VGLL3, VIT, VLDLR, VMO1, VPS13B, VPS39, VSTM2A, VSTM4, VWA5B2, WBP1L, WDR44, WDR45, WDR81, WFDC1, WHR1, WNK4, WNT10A, WNT16, WNT9A,
WRNIP1, XAF1, XIRP1, XIRP2, XKR4, XPNPEP2, XPO4, YIPF7, YPEL3, ZBTB18, ZBTB47, ZBTB7C, ZC2HC1B, ZC3HAV1L, ZCCHC24, ZDHHC1, ZDHHC22, ZEB2, ZFPM2, ZNF106, ZNF385B, ZNF436, ZNF488, ZNF512B, ZNF583,
ZNF597, ZNF668, ZNF804B, ZNFX1, ZNRF2, ZSWIM8, ZYX

Study: GSE37517
